Organism: Homo sapiens
Source: PTMsigDB
Category: sites that change under a treatment, curated by PhosphoSitePlus

Proteins with sites that go up (2):
- MAPK3 (mitogen-activated protein kinase 3): T202 up; Y204 up; PMID 15486045, 12554776
- PGR (progesterone receptor): S190 up; S294 up; S400 up; S162 up; S345 up; S102 up; S81 up; PMID 11110801, 9171245, 10628747, 15798179, 11509655, 10655479 and 10 more

Signature: PROGESTIN R5020
